CPC006 HCT116 6H-ku 0060648 trihydrochloride-10.0
Homo sapiens, Enrichr library LINCS L1000 Chem Pert

Set type: genes differentially expressed after treatment with a drug or compound
Resource: https://clue.io/

Up-regulated or higher (72):
ABI2, ABI3BP, ADAMTS8, ADH5, AKTIP, ALG8, ANAPC5, APBB2, APOE, ARHGAP28, ASGR2, ASPH, ATOSB, ATP6V0A2, ATP6V1F, BIRC2, C2CD5, CA12, CAPN10, CAPN9, CCKBR, CCND2, CD4, CDC42EP1, CDO1,
CEP97, CFH, CHRDL1, COCH, COL1A1, COLQ, DPM2, DUSP22, EPHA3, EPOR, ERBB2, FBL, FER, FRMD4B, GABRA6, GNB5, GPER1, GTF2H3, GTF3C4, GYPA, HMOX2, NAXD, NOTCH1, NR0B1, NR0B2,
NXT1, OXSR1, PAGR1, PKP3, PLPP1, SHTN1, SMC1A, SPACA9, TAF7L, UBQLN2, VIPAS39, VWA7, ZNF287, ZNHIT1, ZPBP, ZRSR2, ZSCAN12, ZWILCH, ZWINT, ZXDB, ZXDC, ZYX

Down-regulated or lower (64):
CLIC3 DRC4 RABEPK DDX6 KLHL21 LMO4 NPAS2 TIMM9 ATP2A3 WSB2 CSGALNACT2 DKK3 NPRL2 YRDC AHNAK FSD1 CYP1A1 FN1 TIAM1 RGS5 PKLR HBB TMEM106C SMNDC1 RFX5
ATP6V1D HIF1AN UBE2L6 BSPRY CLEC7A NMT1 DOC2B FAM149B1 TACC2 PRDM14 FKBP1A NRAS CDK6 RPL3 FNBP1 ARHGAP33 REEP5 DDX31 ATG9A INTS9 AARS1 EDA2R ARHGAP25 FXYD7 RPL18
FGFR2 BAHCC1 LPGAT1 OGT BMP3 WNT7A AURKA SH3BP5 HCN2 EIF5A RUVBL1 PCM1 ASTN1 TAF6
